Set: CPC005 MCF7 6H-n-ethylmaleimide-10.0
Species: Homo sapiens
Database: Enrichr library LINCS L1000 Chem Pert
Set type: genes differentially expressed after treatment with a drug or compound
Resource: https://clue.io/

Up-regulated or higher (22):
AASS, ACO2, ANGPTL4, ARHGAP33, ASPN, BAHCC1, DKFZP434A062, DNMT1, EIF5A, GNL3L, HBB, IL13RA1, JMJD7, LOX, MBNL1, MTCL1, MVB12B, NOS2, OXA1L, PAH, PPP2R5B, PTPRC

Down-regulated or lower (22):
- AFF1 (ALF transcription elongation factor 1)
- CCDC85B (coiled-coil domain containing 85B)
- CD80 (CD80 molecule)
- CIB2 (calcium and integrin binding family member 2)
- DHRS2 (dehydrogenase/reductase 2)
- FMO2 (flavin containing dimethylaniline monoxygenase 2)
- FXYD5 (FXYD domain containing ion transport regulator 5)
- GH1 (growth hormone 1)
- LYRM1 (LYR motif containing 1)
- NOP14-AS1 (NOP14 antisense RNA 1)
- WDR26 (WD repeat domain 26)
- ZNF783 (zinc finger protein 783)
- ZNF787 (zinc finger protein 787)
- ZNF79 (zinc finger protein 79)
- ZNHIT2 (zinc finger HIT-type containing 2)
- ZNHIT6 (zinc finger HIT-type containing 6)
- ZPBP (zona pellucida binding protein)
- ZRSR2 (zinc finger CCCH-type, RNA binding motif and serine/arginine rich 2)
- ZSCAN12 (zinc finger and SCAN domain containing 12)
- ZSCAN16 (zinc finger and SCAN domain containing 16)
- ZYX (zyxin)
- ZZEF1 (zinc finger ZZ-type and EF-hand domain containing 1)
